acetohexamide-7482
Homo sapiens, Harmonizome dataset CMAP Signatures of Differentially Expressed Genes for Small Molecules

Set type: small molecule perturbation
Association: gene-small molecule associations by differential expression of gene following small molecule perturbation
Measurement: gene expression by microarray

Increased expression (96):
- ACSF2 (acyl-CoA synthetase family member 2)
- ADAM22 (ADAM metallopeptidase domain 22)
- ANP32A-IT1 (ANP32A intronic transcript 1)
- AP2A2 (adaptor related protein complex 2 subunit alpha 2)
- APBB3 (amyloid beta precursor protein binding family B member 3)
- ARHGEF2 (Rho/Rac guanine nucleotide exchange factor 2)
- ARIH2 (ariadne RBR E3 ubiquitin protein ligase 2)
- ARNT (aryl hydrocarbon receptor nuclear translocator)
- ART1 (ADP-ribosyltransferase 1)
- ARTN (artemin)
- BLTP1 (bridge-like lipid transfer protein family member 1)
- CAMSAP1 (calmodulin regulated spectrin associated protein 1)
- CDC25C (cell division cycle 25C)
- CHST4 (carbohydrate sulfotransferase 4)
- CNR2 (cannabinoid receptor 2)
- CSF1R (colony stimulating factor 1 receptor)
- DAGLA (diacylglycerol lipase alpha)
- DBN1 (drebrin 1)
- DIS3 (DIS3 exosome endoribonuclease and 3'-5' exoribonuclease)
- DST (dystonin)
- DTX2P1-UPK3BP1-PMS2P11 (DTX2P1-UPK3BP1-PMS2P11 readthrough, transcribed pseudogene)
- DVL3 (dishevelled segment polarity protein 3)
- EFR3B (EFR3 homolog B)
- EHHADH (enoyl-CoA hydratase and 3-hydroxyacyl CoA dehydrogenase)
- ELOVL4 (ELOVL fatty acid elongase 4)
- FLJ42627 (uncharacterized LOC645644)
- FZR1 (fizzy and cell division cycle 20 related 1)
- GABBR2 (gamma-aminobutyric acid type B receptor subunit 2)
- GRK5 (G protein-coupled receptor kinase 5)
- GSDMB (gasdermin B)
- HECW1 (HECT, C2 and WW domain containing E3 ubiquitin protein ligase 1)
- HNRNPM (heterogeneous nuclear ribonucleoprotein M)
- IL22RA1 (interleukin 22 receptor subunit alpha 1)
- INO80D (INO80 complex subunit D)
- ISG20L2 (interferon stimulated exonuclease gene 20 like 2)
- JAM3 (junctional adhesion molecule 3)
- JUN (Jun proto-oncogene, AP-1 transcription factor subunit)
- KDM8 (lysine demethylase 8 (putative))
- KLHL25 (kelch like family member 25)
- KRT15 (keratin 15)
- KRT8 (keratin 8)
- LOC390998
- LRRN3 (leucine rich repeat neuronal 3)
- MAP3K9 (mitogen-activated protein kinase kinase kinase 9)
- MAPRE3 (microtubule associated protein RP/EB family member 3)
- MDM4 (MDM4 regulator of p53)
- MED27 (mediator complex subunit 27)
- MTCL2 (microtubule crosslinking factor 2)
- MTRF1L (mitochondrial translation release factor 1 like)
- MUL1 (mitochondrial E3 ubiquitin protein ligase 1)
- MYL4 (myosin light chain 4)
- NAAA (N-acylethanolamine acid amidase)
- NOVA2 (NOVA alternative splicing regulator 2)
- NUP214 (nucleoporin 214)
- ONECUT2 (one cut homeobox 2)
- OVGP1 (oviductal glycoprotein 1)
- PCDHGB5 (protocadherin gamma subfamily B, 5)
- PDCD2 (programmed cell death 2)
- PIK3IP1 (phosphoinositide-3-kinase interacting protein 1)
- PLCB3 (phospholipase C beta 3)
- PSG9 (pregnancy specific beta-1-glycoprotein 9)
- PYGB (glycogen phosphorylase B)
- RAB30 (RAB30, member RAS oncogene family)
- RARA (retinoic acid receptor alpha)
- RBCK1 (RANBP2-type and C3HC4-type zinc finger containing 1)
- RHPN1-AS1 (RHPN1 antisense RNA 1)
- RPL35A (ribosomal protein L35a)
- RUFY3 (RUN and FYVE domain containing 3)
- RUNX1 (RUNX family transcription factor 1)
- SEMA6A (semaphorin 6A)
- SERPINA5 (serpin family A member 5)
- SIRT3 (sirtuin 3)
- SIX2 (SIX homeobox 2)
- SMC1A (structural maintenance of chromosomes 1A)
- SNCA (synuclein alpha)
- SRCAP (Snf2 related CREBBP activator protein)
- TAF9B (TATA-box binding protein associated factor 9b)
- TAFAZZIN (tafazzin, phospholipid-lysophospholipid transacylase)
- THOC5 (THO complex subunit 5)
- TLN2 (talin 2)
- TMC6 (transmembrane channel like 6)
- TMEM161A (transmembrane protein 161A)
- TP53I11 (tumor protein p53 inducible protein 11)
- TREX1 (three prime repair exonuclease 1)
- TTC9 (tetratricopeptide repeat domain 9)
- TTLL5 (tubulin tyrosine ligase like 5)
- TUBG2 (tubulin gamma 2)
- VARS1 (valyl-tRNA synthetase 1)
- WDR25 (WD repeat domain 25)
- WDTC1 (WD and tetratricopeptide repeats 1)
- ZC3H7B (zinc finger CCCH-type containing 7B)
- ZFPL1 (zinc finger protein like 1)
- ZNF227 (zinc finger protein 227)
- ZNF444 (zinc finger protein 444)
- ZNF500 (zinc finger protein 500)
- ZYX (zyxin)

Decreased expression (99):
ABLIM3 HDAC11 SUPT3H GNA13 ZNF701 SMPDL3A RBBP5 FMO4 ZNF254 TMEM120B IMPACT BMAL2 LMBR1L EXOC5 PTPRE FSD1 R3HCC1L PLD3 FAAP24 ANXA1 EAF2 XAB2 RECQL4 INTS9 H1-3
H4C6 SARS2 URB2 FHIP2B BTBD2 AKR1C3 CAPRIN2 PARP16 COQ6 ZC3H3 NUDT13 RPS6KA4 ELP3 SMPD2 NDE1 ERN2 GNE SCHIP1 FAM184A CHML GPRASP1 PER3 HP1BP3 MAMLD1 CCZ1B
KDM7A IRX4 GLCE FBXO46 SGMS1 NFE2L3 GPR87 MFHAS1 TMPRSS4 GUF1 TEDC2 KPTN CLUHP3 SNAPC2 IRF6 BAX PIGZ CHMP6 ACACA ARHGAP11A NHEJ1 DNA2 KMT5A ZNF212 FAM86C1P
LRP3 SP140L DNM1 AP1S1 MCOLN3 ACTR8 ATP7B ELMO3 SP1 HPN FBRS LIG4 DCAF13 RWDD3 DNAL4 NBAS SMG1 MPI ENTREP1 TCTA GCNT1 ZNF180 CISH IL15RA
